Organism: Homo sapiens
Source: Enrichr library LINCS L1000 Chem Pert Consensus Sigs
Set type: genes differentially expressed after treatment with a drug or compound
Resource: https://maayanlab.cloud/sigcom-lincs/#/Download

Up-regulated or higher (244):
ATP6V1B2, TRIM22, LTF, RALB, TCERG1, CDH1, NOTCH1, ITPRID2, MGAM, STK24, MX2, MELK, SPATS2L, PECR, APOL1, SERPINB9, GALNT3, TM9SF2, TGFA, SEL1L, CYBA, ITGA6, RANBP9, TMEM140, GAS7,
TMED10, HOXC6, MGLL, S100B, GBP2, CAPN3, PITRM1, KIF13B, EIF4G3, AFF1, AKR1C3, UBE2A, KDM5D, LASP1, RTP4, EIF2S2, ANXA5, HSD17B2, TP53I3, CCP110, SPINK1, PARP12, CSTB, PTPRC, STAT1,
SLPI, PTTG1IP, CLDN10, SF3B1, SECTM1, IFI6, CDKN1A, OAS2, TCN1, PFKP, SMARCA2, ECD, MSX1, ME2, GLRX, TDRD7, DAPK1, RET, FXYD3, ANXA1, HHEX, RTN3, ITM2C, ZC3H13, IFI16,
SECISBP2L, PRSS3, GOLGA8H, PDS5A, SHOC2, CD99, PGRMC1, SLC36A1, DYNLRB1, TPPP3, PLSCR1, DCTD, GDF15, TM4SF4, LCP1, RAC2, RSRP1, PDZK1, SERPINA1, CD36, ZNF106, PPP2R5A, SATB2, IFI44L, TFF3,
TRIP12, TSPAN7, DNMBP, GNAQ, IL1R2, TBP, GALC, SRSF5, CELF2, TNFAIP6, IGFBP1, PARP4, SRPX, KLF4, CRISP3, PLXNC1, NMI, MX1, HTATIP2, ELF1, COPB2, ZFP36L2, KLF6, OAS3, AHNAK,
MPP1, ARL6IP5, SASH1, CXCL1, ANPEP, EMP3, ARHGEF6, RFX5, EHBP1, CREG1, COBL, ALDH1A1, CAB39, AKR1B10, LMBRD1, ABCA8, IFI27, COL15A1, OAS1, GOLM1, RSAD2, NFE2, MPZ, ADM, TXN,
COL5A2, MAPRE1, CASP7, DDX60, CALCA, JMJD1C, MS4A3, LMO2, FAM111A, RPS4Y1, CCDC92, CDC123, ASXL2, PGD, ACSBG1, SAT1, ANKRD28, CDKN2C, TSPAN8, PLSCR4, TESC, ADAM10, MGST3, RMND5A, BSCL2,
HAL, PAPSS1, UBE2E3, CYP1B1, UPF2, TMBIM1, LYST, CANX, ARHGAP19, PNISR, ADAM28, BST1, GALNT2, SLC25A20, MFAP3L, UBE2L6, ACSL5, BEX1, NCK1, RBMS1, CXCL8, MCTP1, ARHGEF40, ADGRE5, CCNL1,
IFIT1, PLAC8, PIR, FCGR3B, MAL, EMP1, MYB, ERLIN1, TIPARP, ISG15, SQOR, XBP1, FGB, LAMP1, ATP8B4, MBNL1, SLC20A1, AGT, RPS26, PROM1, EIF1AY, DYNC1H1, PRAME, PCM1, TRPM4,
IFIT3, S100A7, ERAP2, SERPING1, SERPINA3, CD164, TALDO1, VPS13C, PRKCB, OLFML3, AKAP7, NAV3, FNDC3B, PI3, IFI44, IFIH1, ADGRG2, PTPN12, NCOA4

Down-regulated or lower (245):
YARS2 GPRC5B CNOT3 TMEM158 SGCE DHX40 PLEKHA5 MEIS2 RECQL DNM1L TEAD4 BCAT1 REEP1 CALB1 NBEA DDX11 RARRES2 SQLE CYP51A1 PLEKHO1 FHL1 CNN3 CCND2 PCSK1 PAK1IP1
RPRM NUDT15 IL7R PRPF4 SLC25A4 ACD SLC6A8 SDC4 AQP3 CREM COMP GSTM3 SEMA3A PKIA IL18 TRPS1 EIF1AX POLR2J TULP3 PEG10 GTPBP8 PRSS21 TES ACTL6A HS3ST3A1
RNF43 MRPS12 EFNB2 DNMT3A PLVAP TFPI2 BIK TOP2A EIF5A SLC12A2 PRKX MRPL13 AMIGO2 COL4A6 DNAJB1 SULF1 MRTO4 VEGFA MEA1 CADM1 OTULINL FOSL2 SPDEF DCAF16 RIN2
GEM MCM4 NXN ZNF331 ZNF277 AHDC1 FOXG1 NKX3-1 PDLIM3 AUTS2 PTN TREM2 NVL NUAK1 USP13 ZNF468 WFDC1 DIPK1A MET TGFB1I1 KCNJ8 EXPH5 DEPTOR ADORA2B CPE
ROBO1 GJA1 FXYD6 SHB G0S2 EMP2 CD9 PRDX2 MLPH MAGOHB CAPN15 OXCT1 ENC1 TNFRSF9 SLC25A14 EDIL3 CTH SMC1A CSRP2 MMP9 CLU GSDME SLC25A1 PCP4 CKM
DLD PAPSS2 PDE2A CPNE3 PLA2G2A NAV2 PLXNA1 SCNN1A NREP ST6GALNAC5 SEMA3C NOX4 LPCAT1 NR4A2 PAX6 TSPAN13 CHEK1 GNG11 GOLT1B P3H2 POLR2J2 PYGM ERBB4 ISG20L2 S100A2
RGCC FPGS CASD1 NMU COL9A2 TUBB2B CHGB DHCR24 CYC1 ENO2 TRIB1 BASP1 GMNN TPI1 TNNC2 BPHL BET1 CYCS TSPAN12 ADGRF5 ABCC3 IFNAR1 FIS1 LRRN3 RAD51AP1
NDRG1 TNS3 DSP ZNF232 TIGAR LTB C7 ITGA8 YEATS4 MAOB TFAP2C MYBPC2 IFRD2 HILPDA DACH1 NEBL DOCK4 INSIG1 MXRA7 MLF2 JUN MB ID4 PDCD6 ALDH3A2
CKB DPP4 GPM6A COL4A1 CAP2 GNPTAB TCEAL2 PEA15 ACTC1 PGGHG ROGDI DPYSL3 CHAC1 GATA6 FHOD3 MT1F CEMIP SLC38A1 ARHGAP29 SLC2A5 KLHDC3 OSBPL10 NDUFA5 NIP7 KCNMA1
DUSP2 CDC45 CERK FUT1 EBNA1BP2 ZFPM2 USP1 MOXD1 SLC39A4 CHRM3 BCAM CANT1 RAD1 ANOS1 GPNMB EPHB2 AGRN TGFB3 CLEC7A SNX7

Set: TUL XIX002
